# PDS5A

Organism: Homo sapiens
Source: Enrichr library LINCS L1000 CRISPR KO Consensus Sigs
Set type: genes differentially expressed after knockdown, knockout, mutation or overexpression of the named gene
Resource: https://maayanlab.cloud/sigcom-lincs/#/Download

Up-regulated or higher (241):
PLPP3, CDH1, CHST15, RASIP1, CCL18, FLNA, KCNJ2, SERINC5, RGS4, CSF2RB, CD9, GGT1, PBX1, KIF5C, JAG1, LPL, GPX3, DUOX2, MAOA, MFGE8, GNG10, FAM234B, GPNMB, PLAT, S100A12,
CD74, CST3, MEIS2, FABP4, MINK1, TNFSF10, SCG2, TMEM47, SFRP1, P2RY14, NES, JCHAIN, NDN, PENK, G6PD, HOXC10, ABCG2, ZNF580, COL9A2, LBH, LRRN3, TNS3, KCNK3, CCL17, FSD1,
CDCA4, HEBP1, DGKA, FLRT3, ISL1, L1CAM, RGS5, TSPYL5, GSTM3, TMEM164, PKM, TUFT1, FADS2, IL2RG, C5AR1, PBX3, APOLD1, HSD17B4, LXN, AOPEP, PKIG, OSBPL9, RUBCNL, CDA, SMCO4,
DEGS1, OLFML2A, AKR1B1, PRKCQ, CAVIN3, TLE4, MSRA, BASP1, CRIP1, SELP, BST2, SLC31A2, NANOG, ESD, ARHGAP29, PPDPF, ADGRL2, NEFH, GREM1, TUBA4A, ID3, BAG3, LMCD1, KCNJ16, TAF10,
DPYSL3, ABCA1, PKD2, TSC22D1, SPARC, PDLIM1, NBEA, ALCAM, ZMAT3, TMEM204, VCL, CCL22, UNC13B, FGL2, GSTP1, PRCP, FADS1, APOBEC3B, MARCKS, SV2A, ACKR3, COL9A3, TNS1, RBPMS, CYP26B1,
CD2, IL7R, FABP7, TIMP3, DKK1, FKBP1B, PCGF2, LDB2, KYNU, FBP1, ID1, TRIB2, GSDME, ZMIZ1, ITGAX, FLT1, IL1RN, NEBL, ADM, ANGPTL2, TRPM4, NOTCH1, STOM, PLPP1, DIO1,
ZNF423, ARF3, P2RY13, ALDH2, CREBL2, CXCL9, TMSB15A, F2R, ACP5, RDX, ZFP36L1, F3, CRISPLD2, SELL, TMT1A, MAFB, SKAP2, PLA2G7, NETO2, PDLIM4, LEF1, LITAF, SORD, WIPF1, CRIP2,
CXCL14, IGSF3, FXYD2, NCF2, NRP1, AVPI1, DLC1, VCAN, ANXA5, SLA, POSTN, FGR, PPP1R1A, SEMA3G, CCR7, HOXC6, XPA, CSRP2, ACTA2, ODC1, DYRK3, CD58, HTRA1, LY75, RNF13,
CERK, PLBD1, LOXL2, LIPA, PALLD, ADA2, AHNAK2, TGM2, CSGALNACT1, IGFBP5, THBD, RFC3, CHRNA3, EFNB2, FTO, TGFB1I1, AOC1, NTS, NLRP2, PKP1, AQP3, NDRG1, VWF, NOTCH3, RAD23B,
LPAR1, MYLK, GIMAP4, ANXA3, BICC1, DNASE1L3, NPY, SYNM, LAMP3, ATP6V1A, SLC7A7, KRT1, GRAMD4, IGF2BP3, CHI3L1, SLC4A4

Down-regulated or lower (244):
MAEA, TSEN2, HS3ST1, RNASE1, ANAPC1, ADGRG2, EIF5, IL20RA, TPD52L1, SLN, ZNF165, MAGEA3, NFKBIA, CFD, TFF3, OGN, WIF1, FJX1, RAP2A, KLF6, FAM169A, GSAP, PPFIA1, CCZ1B, NR4A2,
SLC34A2, PWP2, TIMM13, ADAM28, CKS2, FGF9, GBP2, SATB2, KANK1, EGR3, MAP7, MMP13, GLIPR1, ZDHHC11, SCGB1D2, PLPP2, SCAF4, GPR37, RALGPS2, AZU1, SLPI, HSD17B2, HOMER3, MBOAT7, NOTCH2NLA,
MAP3K5, SLC12A2, ZSCAN31, TSPAN5, PTPN2, TUBB6, SCAND1, REV1, ATP8B4, IFRD1, SCGB2A1, FCGBP, PRTN3, WDR19, HPGD, HELZ, PNN, NPIPB3, PTPRD, OBSL1, LSM7, DCLK1, MAGEA6, GABPB1, LIAS,
TBC1D1, COCH, ZBTB20, FAM3C, CCL20, PTBP3, DUSP2, PAK1, GASK1B, FLT3, RHOBTB3, CCNB2, TFPI2, DUSP6, STK10, JMJD6, IL6R, SEL1L3, PDCD2, TMEM230, RPS4Y1, RUVBL1, SLC1A5, PIGG, MXD4,
WT1, SF3B5, PLXNB1, CEACAM5, GAPDH, CHD7, SLC39A8, S100P, GUF1, EXT1, STAR, P4HB, MAGEA12, WDR1, MUC16, EIF5B, SLBP, CDKN2A, CXCL3, DPM3, ASS1, ZNF91, BPIFA1, CXCL2, PPP4C,
ATP5ME, ACYP2, LAPTM4B, SCGB2A2, TMEM33, GAREM1, KRT20, GAB2, CTTN, LAP3, ZFPM2, RNF19A, TOX3, EMX2, MSX1, CLCA1, GLUL, ELANE, ZMYND8, ENPEP, PLA2G2A, CXCR4, FGFR1, NCAPG, CADPS2,
PPARG, MED28, CRABP2, DDX3Y, MEF2C, SNTB1, ACSL5, SETD6, ENC1, CERS6, OXTR, TAF1D, SYT1, GRPEL1, KLHL41, RAB11FIP2, PDGFA, MRPL18, TBC1D31, TDO2, CD69, CDK5R1, AMDHD2, HOXD1, SLC75A1,
LYST, PTX3, RAB28, ANKRD6, TF, PXDN, TCF12, BICD1, NOP14, NUPR1, CLGN, MED24, GATA6, ITPR1, MYB, BCAT1, MAGEA1, ATP2C2, DUT, VLDLR, KRT23, WFDC2, DHRS2, GNA11, CLU,
MKNK2, PDLIM5, ADAMTS5, CXCL8, CA2, ME2, UBE2K, PCGF3, TANK, RBM12B, ESR1, NPTX2, HIPK3, DHX15, BAMBI, LGALS4, ZNF277, VPS13A, MCUB, SERPINA5, SERPINE2, RFC1, BHLHE41, OGT, CHI3L2,
MUC5B, GPM6B, ANKRD28, FKBP5, SELENOP, ABCA8, USO1, CDC42EP4, CDS1, LRRC31, CYP3A5, STK26, CTBP1, SCGB1A1, PDS5A, PAGE4, CYTL1, COL2A1, FRYL
